Cytarabine-487 mg/kg in Saline-Rat-Liver-5d
Rattus norvegicus, Enrichr library DrugMatrix

Set type: genes differentially expressed in rat or human cells and tissues after a compound
Resource: https://ntp.niehs.nih.gov/drugmatrix/

Up-regulated or higher (309):
A2m Abhd14b Acaa1b Acadvl Acy1 Adhfe1 Adora3 Adtrp Ahcy Ak2 Ak3 Ak4 Akr1a1 Alb Aldh3a2 Amfr Ammecr1l Anapc11 Ang Anp32a Aox1 Apoa1 Asgr2 Asic3 Aspg
Atp5f1a Atp6v0b Azgp1 Baat Bach1 Banf1 Baz1b Bnip3l Bri3 Bsg C13h1orf115 C5h1orf50 C7h8orf82 Cavin3 Ccs Cd1d1 Cd302 Cdc45 Cdo1 Cdv3l1 Cisd1 Cisd3 Clu Cmbl Col18a1
Cope Cops4 Cops9 Cox18 Cox19 Cp Cpb2 Cpn1 Cpq Cpt1a Creg1 Ctdsp1 Ctsf Cxcl1 Cyb5a Cyp1a2 Cyp2a2 Cyp2c11 Cyp2c6 Cyp2e1 Cyp3a18 Cyp3a23-3a1 Dcxr Degs1 Dhrs1
Dlc1 Uox Dus1l Echdc2 Eif3g Eif3h Eif5 Emc3 Emc6 Enpp2 Enpp3 Ephx2 Esd Etfb F10 F5 Faap24 Fads2 Fahd1 Fbp1 Fbxo9 Fcf1 Fetub Fgb Fmo3
Fmo5 Foxa2 Ftcd Fth1 Furin Gadd45a Gadd45gip1 Gamt Gbe1 Gc Gdf11 Gdf15 Glul Gmppa Gne Gnmt Grhpr Gspt1 Gsr Gsta2 Gsta3 Gys2 Haao Hacl1 Hcfc1r1
Hexa Higd2a Hpn Hrg Hsd17b2 Hsd17b6 Iah1 Ibsp Igfbp2 Inmt Ivd Kgd4 Khk Klc4 Klf9 Klkb1 Kti12 Lamtor2 Larp4b Leng9 Lipc LOC679725 Lrp1 Lsr Ltbp4
Lurap1l Macrod1 Mag Map2k5 Mat1a Mcee Med23 Med4 Mgat4b Mgst1 Minpp1 Mocs1 Mpc1 Mpnd Mrpl16 Mrps25 Mrps31 Mrps5 Msrb1 Mst1 Mtarc1 Myd88 Naxe Ncln Ndufa3
Ndufb11 Ndufb5 Ndufs2 Ndufs7 Nedd4 Net1 Nit1 Nlgn2 Nme3 Nptxr Nrbp2 Nudt21 Numb Os9 Osgin1 Pabir1 Pah Park7 Pbld1 Pccb Pcsk6 Pdia5 Pecr Pemt Pex5
Pfkfb1 Pigr Pigu Pitpnb Pkig Pklr Pkp2 Plg Pmpca Pmvk Pnpla2 Pold4 Polr2i Popdc2 Ppp4r3a Prdx1 Prelid1 Prodh1 Prodh2 Psmb3 Psmb4 Psmd13 Pttg1ip Pum3 Pxmp2
Pyroxd2 Rab17 Rab5if Rarres2 Rcl1 Reep6 Retreg1 Retsat RGD1561181 Rmnd5a Rnf10 Rpl10 Rpl23 Rpl32 Rpl39 Rpl6 Rps15 Rrbp1 S100b Sar1b Sars1 Scp2 Sdc2 Sdhb Sds
Selenop Serpina3n Serpind1 Serping1 Sert1 Shmt2 Slc10a1 Slc19a2 Slc22a18 Slc25a10 Slc25a30 Slc2a2 Slc37a4 Slc38a3 Slc8a2 Slco2b1 Slpi Smad5 Smim14 Snx5 Sparc Spcs3 Srd5a1 Stap2 Stard10
Stat3 Stmp1 Tacr1 Tcea3 Timm13 Tm9sf4 Tmem176a Tmem205 Tmem223 Tmem248 Tmem256 Tmt1a Tnfrsf1a Tomm22 Tor1a Tp53i13 Tprg1l Tpsb2 Tpt1 Trap1 Tst Tuba1b Txnip Ubl3 Ugdh
UGT1A6 Upb1 Urah Use1 Usp5 Vkorc1 Wfdc2 Ypel3 Zeb1

Down-regulated or lower (291):
Aadac, Abcb11, Acaa2, Acadl, Acadm, Acads, Acly, Acox2, Acsl1, Actr10, Adh1c, Adi1, Adipor2, Aif1, Akr1c14, Akr1d1, Akr7a3, Alas2, Amacr, Ankrd13c, Apcs, Apoa2, Apoc1, Arhgef19, Asgr1,
Tat, Atp5mc1, Atp5mc3, Atp5pb, Atp5po, Atp6ap2, Avpr1a, Babam2, Bcap31, Bmp1, Bola1, C1galt1c1, C1qa, C1qb, C1qc, C2, C3, C4bpa, C4bpb, Ca3, Calm2, Calm3, Canx, Cbs, Ccl6,
Cd14, Cd74, Cdh1, Cdh17, Cebpa, Cela1, Cept1, Cfi, Cfl1, Cib2, Clp1, Clpx, Coq3, Cox7b, Creld2, Crem, Crot, Csad, Csrp1, Cth, Ctss, Cxcl12, Cxcl9, Cycs, Cyp2c22,
Cyp7a1, Dcaf4, Ddc, Ddx6, Depp1, Dgat2, Dmgdh, Dpys, Dstn, Dusp7, Ebpl, Echs1, Eci3, Eef2, Ei24, Enpp1, Ephx1, Fabp7, Fads1, Fasn, Fcna, Fyttd1, G0s2, Gck, Gckr,
Gclm, Gdi2, Gjb1, Gk, Glod5, Glyatl2, Gstm1, Gstt3, Hao2, Hibadh, Hikeshi, Hmgcs1, Hnrnpk, Hnrnpm, Hp, Hprt1, Hsbp1, HSD3B, Hsd3b7, Hspa5, Hspb8, Hspe1, Id2, Idi1, Igfbp3,
Inhbe, Insig2, Isca2, Itih3, Jagn1, Kctd6, Kdelr2, Pnp, Kynu, Lcat, Ldha, Ldhal1, LOC100910973, LOC120101643, LOC366772, LOC498277, LOC690768, Ltap1, Lyz2, Mal2, Manf, Maob, Mdh2, Mgmt, Mif,
Mpst, Mrpl15, Mrpl27, Mrpl28, Mrps23, Mrps35, Msl2, Msmo1, Mxd4, Nfe2l2, Nfib, Ninj1, Nipsnap1, Nipsnap3a, Nit2, Nme2, Nnt, Notch2, Nr1h4, Nrep, Nsdhl, Nt5e, Nudt7, Otc, P4hb,
Pacc1, Papss2, Pck1, Pdcd6ip, Pdia3, Pdia4, Perp, Pfdn5, Pgam1, Pgk1, Phb2, Plac8, Pnrc1, Polr2f, Pon1, Pon2, Pop5, Ppp1r3c, Prdx2, Prdx4, Prph, Psma1, Psma4, Psma5, Psma6,
Psmb10, Psmb9, Psmc1, Psmc5, Psmd2, Psme1, Psme2, Psmg1, Rack1, Rbp1, Rcbtb2, RGD1564906, RGD1565157, RGD1565889, Rida, Rnase4, Rnaset2, Rpl10a, Rpp14, Rps11, Rps17, Rps19, Rps20, Rps6, Rps8,
Rpsa, RT1-Da, Sc5d, Scarb1, Sccpdh, Sdcbp, Sdf4, Sec11a, Sec11c, Secisbp2l, Selenof, Selenoi, Selenow, Sephs2, Serpina10, Serpina3c, Sigmar1, Slc22a1, Slc25a25, Slc38a2, Slc40a1, Slc6a13, Smim7, Smpd1, Snrnp25,
Snrpel1, Sod1, Spp2, St3gal6, Stac3, Stbd1, Stmn1, Stt3b, Sub1, SULT1C1, Sult1e1, Sult2a1, Swi5, Tbca, Tbce, Tcp1, Thada, Timm8a1, Tmbim6, Tmed2, Tmed7, Tmed9, Tmem97, Tob2, Trim5,
Tsc22d1, Tsku, Tspan12, Tubb4b, Txn1, Tyrobp, Ufsp2, Ugt2b15, Uqcrh, Vdac3, Vegfa, Vmp1, Xpo7, Ybx3, Zfp36l1, Znrf1
